# Immunotherapy Genome-Scale Screens Cytotoxic GSE132926 1

Organism: Mus musculus
Source: Enrichr library RNAseq Automatic GEO Signatures Mouse
Set type: genes differentially expressed between conditions of a GEO RNA-seq study

Up-regulated or higher (250):
Gm12033 Colq Nphp1 Pdgfa Dnm1 Mast4 Gucy2e Jcad Gpr141 Gspt2 Serpinb6b Mgat3 Gria3 Pdcd1lg2 Ifng Slc22a21 Msrb3 Ak4 P2ry14 Ugt1a10 Ssx2ip Mreg Spp1 Gm12960 Prdm1
Adam8 Exoc4 Gm10600 Kif3a Tcf7l2 Tnfsf4 Mpzl2 Commd3 Spire1 Ppp1r3b Wdr35 4930550C14Rik Dusp3 Myh7 Dip2c Tnc Bbs7 Poglut2 Akr1b8 Zfp750 Prune2 Sdc4 Akr1e1 Sytl2 Lrrc49
Gm15515 Kcna4 Ccdc14 Fgd6 Gldc D630045J12Rik Ube2e3 Anxa3 Gzma Ctbp2 Ptpn14 Exph5 Map3k20 Mix23 Bnip3 Spidr Ptger3 Neto1 Il12rb2 Trim2 Plxnb2 Ryk Sulf2 Suv39h2 Ston2
Serpinb1b Gm19026 Ermn Tmcc3 BC022960 Cav2 Dnajc6 Matcap2 Slc25a13 Tmem35a Il1rl2 Nr4a3 Tspan6 Stox2 Zic5 Cd244a Dusp16 Atf3 Plcl1 Acsl6 Peg3 Slc37a2 Zfp365 Swap70 Tnfrsf8
Il9r Gzmb Ptprk Maoa Sox5 Nr4a2 Nek4 Gm9531 Pde6a Glipr1 Cd109 Gm43302 Slc35f5 Ugt1a7c Elovl4 Klhl23 Plch1 Filip1 Osr2 Ankrd33b Stau2 Basp1 Runx2 Trpa1 Capsl
Eps8 Crem Pax5 Srxn1 Trp73 Ltbp3 Spats2 Nid1 Ccdc184 Ca13 Batf3 Msc Mid2 Ckap4 Procr Edaradd Rai14 Tg Gja1 Serpine2 Scn4b Ptpdc1 Depdc7 Rbpj Bst1
Notch3 Gm5541 Gzmf Gca Gzmc Hacd2 Ndc1 Sorbs3 Pi4k2b Zc3h12c Tdpoz8 Adarb1 Ect2l Sorcs1 Gpd2 Cth Igsf10 Scd1 Orc1 Pter Slc4a11 Eda2r Fam185a Irak1bp1 Penk
Serpinb9b Slc7a3 Map3k19 Il18 Iftap Megf8 Ctnnd1 Slc35d3 Ugt1a6a Csgalnact1 Lrrk2 Cdkn1a Capza1-ps1 Trim7 Fasl Plk2 Epn2 Pbx3 Gpt2 Eif4e3 As3mt Antxr1 Rgs2 Marcks Lif
Grb10 Itpripl2 Pkd2 Stard6 Sestd1 Igkc Bmpr1a Ttc39c Myo10 Dthd1 Myh10 Cox6b2 Havcr2 Serpinb9 Tpmt Igf2bp3 Gzme Arfgef3 Tnfsf11 Cd24a Tgfb2 Dynlt5 Itpr1 Csf2 Ferry3
Gzmd Ica1 Pkhd1l1 Vegfa Dclk1 Asph Serpine1 Ak1 Tspan2 Gipc2 Ggh Cxcl10 Gatm Scamp1 Hemgn Irf4 Gm29013 Slc19a2 Perp Prdm5 Dync2i1 Ccr4 Vcl Hnrnpll Kcnk10

Down-regulated or lower (248):
Abtb3, Adgrb2, Akap8l, Alox5, Alox5ap, Ank, Ap3m2, Apol7e, Aqp3, Arhgap25, Arhgef18, Arhgef4, Arl4c, Art2b, Art4, Atosb, B4galt7, Baiap3, Bcl2l11, Bcl6, Bend5, Bin2, Brpf3, Bsn, Btg1,
Btk, C3, Calhm6, Camk2b, Card6, Ccdc166, Ccl6, Cd101, Cd63, Cd7, Cdh1, Cfap77, Chd3, Chd5, Clcf1, Clec2d, Clec4n, Cma1, Cmpk2, Cnr2, Col11a2, Col23a1, Comp, Crmp1, Csf2rb,
Ctss, Dbp, Dcp1b, Ddit3, Dennd1c, Dguok, Hrh2, Drc1, Eef2k, Emp1, Endod1, Epcam, F2rl1, Faah, Fam117a, Fcer1a, Fcer1g, Flt3l, Fn3k, Foxp3, Frat2, Fry, G430095P16Rik, Gas7, Gdap1,
Gm15429, Gm29609, Gm3336, Gns, Gp1ba, Gp5, Gpnmb, Gprc5b, Gramd1a, Gramd2b, Gramd4, H2-K2, H2-T24, H2ac10, Hcst, Hivep3, Icam2, Ifnar2, Ikbke, Il17ra, Il6ra, Ildr1, Inpp4a, Itgae, Itgb3,
Izumo1r, Kbtbd11, Kcnc1, Kcnh2, Kif13a, Kit, Klf2, Klhl6, Kremen2, L1cam, Lax1, Leng9, Lipt2, Lmo2, Lrrn4, Ly6c2, Lypd6b, Lyz2, Matk, Mcpt8, Mettl27, Mims2, Mon1b, Mpo, Ms4a3,
Mturn, Muc13, Mxd4, Mylip, Myo15b, Nacc2, Nedd4l, Neurl3, Nfe2, Nmnat2, Nod1, Nsg2, Ntn4, Olfml3, Orai2, Otulinl, Pacsin1, Pald1, Patj, Pdk2, Pea15a, Pecam1, Ggt1, Pgpep1l, Phf1,
Pik3ip1, Plcb2, Pnpla7, Pou2af1, Pou6f1, Ppp1r3f, Prex1, Prg2, Prickle1, Prkcq, Prkcz, Prss34, Ptger2, Ptprd, Ptpre, Ptprm, Tns1, Qprt, Rab20, Ranbp10, Rap1gap2, Rara, Rasa3, Rasgef1a, Reck,
Ripor2, Rnf144a, Rps27rt, Rtn4rl1, Rtp4, Runx1, S1pr1, Samd3, Sbk1, Scml4, Sema6c, Sesn1, Sfxn3, Sgk1, Sidt1, Sirpa, Slc14a1, Slc17a9, Slc25a45, Slc30a8, Slc36a1, Slc7a8, Slc9a9, Slfn1, Slfn2,
Smagp, Smap2, Smim14, Smpdl3a, Sorl1, Spmip8, Srd5a3, St6gal1, Stc2, Stx2, Syp, Syt6, Tcp11l2, Tent5c, Tet3, Tgm2, Thada, Thbs1, Timp2, Tlr9, Tmc6, Tmem121b, Tmem254, Tnfaip2, Tnfrsf13c,
Tnfrsf14, Tnfrsf23, Tnfrsf25, Tox, Traf3ip3, Tram2, Trib2, Trim30c, Trim65, Trpm1, Ttc17, Tubb3, Ust, Vipr1, Wdr41, Wscd2, Yjefn3, Zbtb4, Zcchc18, Zfp180, Zfp467, Zfp831, Zhx2

Study: GSE132926
